Set: BRD-A70155556_NP-001236_HEPG2_6.0_h_40.0_um
Species: Homo sapiens
Database: Harmonizome dataset LINCS L1000 CMAP Signatures of Differentially Expressed Genes for Small Molecules
Set type: small molecule perturbation
Association: gene-small molecule associations by differential expression of gene following small molecule perturbation
Measurement: gene expression by L1000 assay

Increased expression (49):
- ZFP36L2 (ZFP36 like 2 zinc finger CCCH-type)
- PCDH7 (protocadherin 7)
- IGHM (immunoglobulin heavy constant mu)
- ACKR3 (atypical chemokine receptor 3)
- ENPP2 (ectonucleotide pyrophosphatase/phosphodiesterase 2)
- FMOD (fibromodulin)
- CHI3L1 (chitinase 3 like 1)
- PTGER4 (prostaglandin E receptor 4)
- NDRG1 (N-myc downstream regulated 1)
- SLC7A8 (solute carrier family 7 member 8)
- TKT (transketolase)
- CCND2 (cyclin D2)
- PGGHG (protein-glucosylgalactosylhydroxylysine glucosidase)
- P3H2 (prolyl 3-hydroxylase 2)
- SELENBP1 (selenium binding protein 1)
- RPS6KA2 (ribosomal protein S6 kinase A2)
- GAB2 (GRB2 associated binding protein 2)
- TUBA1A (tubulin alpha 1a)
- CDH11 (cadherin 11)
- BEX4 (brain expressed X-linked 4)
- 1060P11.3
- MMP3 (matrix metallopeptidase 3)
- IRS2 (insulin receptor substrate 2)
- CDC42EP3 (CDC42 effector protein 3)
- LEF1 (lymphoid enhancer binding factor 1)
- PRUNE2 (prune homolog 2 with BCH domain)
- SFRP1 (secreted frizzled related protein 1)
- HMOX1 (heme oxygenase 1)
- NFE2 (nuclear factor, erythroid 2)
- TES (testin LIM domain protein)
- VEGFA (vascular endothelial growth factor A)
- IGFBP5 (insulin like growth factor binding protein 5)
- FABP6 (fatty acid binding protein 6)
- LAMA4 (laminin subunit alpha 4)
- SLC6A8 (solute carrier family 6 member 8)
- TCF4 (transcription factor 4)
- CXCR4 (C-X-C motif chemokine receptor 4)
- PLPP3 (phospholipid phosphatase 3)
- SCGB2A1 (secretoglobin family 2A member 1)
- PPOX (protoporphyrinogen oxidase)
- RGCC (regulator of cell cycle)
- CELSR1 (cadherin EGF LAG seven-pass G-type receptor 1)
- SLC5A3 (solute carrier family 5 member 3)
- WNT5A (Wnt family member 5A)
- S100A8 (S100 calcium binding protein A8)
- UCHL1 (ubiquitin C-terminal hydrolase L1)
- CRABP2 (cellular retinoic acid binding protein 2)
- JCAD (junctional cadherin 5 associated)
- CSRP2 (cysteine and glycine rich protein 2)

Decreased expression (50):
- S100A2 (S100 calcium binding protein A2)
- MTCL1 (microtubule crosslinking factor 1)
- ACTA2 (actin alpha 2, smooth muscle)
- MARCKS (myristoylated alanine rich protein kinase C substrate)
- LYPLA1 (lysophospholipase 1)
- PMP22 (peripheral myelin protein 22)
- TGFBR2 (transforming growth factor beta receptor 2)
- GSN (gelsolin)
- ICAM1 (intercellular adhesion molecule 1)
- DKK1 (dickkopf Wnt signaling pathway inhibitor 1)
- BID (BH3 interacting domain death agonist)
- TFPI (tissue factor pathway inhibitor)
- SRSF6 (serine and arginine rich splicing factor 6)
- FOXC1 (forkhead box C1)
- GCH1 (GTP cyclohydrolase 1)
- TNFAIP2 (TNF alpha induced protein 2)
- PHLDA1 (pleckstrin homology like domain family A member 1)
- NRIP1 (nuclear receptor interacting protein 1)
- GPRC5A (G protein-coupled receptor class C group 5 member A)
- SOX9 (SRY-box transcription factor 9)
- SRSF11 (serine and arginine rich splicing factor 11)
- IFI27 (interferon alpha inducible protein 27)
- SERPINA3 (serpin family A member 3)
- KYNU (kynureninase)
- SRC (SRC proto-oncogene, non-receptor tyrosine kinase)
- ADGRG6 (adhesion G protein-coupled receptor G6)
- SQOR (sulfide quinone oxidoreductase)
- PRKACB (protein kinase cAMP-activated catalytic subunit beta)
- TNFAIP3 (TNF alpha induced protein 3)
- ENC1 (ectodermal-neural cortex 1)
- LGALS3BP (galectin 3 binding protein)
- BBX (BBX high mobility group box domain containing)
- SERBP1 (SERPINE1 mRNA binding protein 1)
- CST3 (cystatin C)
- IER3 (immediate early response 3)
- ATP2B1 (ATPase plasma membrane Ca2+ transporting 1)
- CSRP1 (cysteine and glycine rich protein 1)
- COCH (cochlin)
- CXCL8 (C-X-C motif chemokine ligand 8)
- IFI6 (interferon alpha inducible protein 6)
- MARCKSL1 (MARCKS like 1)
- DNAJB1 (DnaJ heat shock protein family (Hsp40) member B1)
- IGFBP1 (insulin like growth factor binding protein 1)
- DUSP6 (dual specificity phosphatase 6)
- KRT23 (keratin 23)
- DAPK1 (death associated protein kinase 1)
- PTGDS (prostaglandin D2 synthase)
- LAPTM4B (lysosomal protein transmembrane 4 beta)
- HAL (histidine ammonia-lyase)
- SF1 (splicing factor 1)
